# BRD-K19220233_JNK-9L_MCF10A_3_h_0.37_um

Organism: Homo sapiens
Source: Harmonizome dataset LINCS L1000 CMAP Signatures of Differentially Expressed Genes for Small Molecules
Set type: small molecule perturbation
Association: gene-small molecule associations by differential expression of gene following small molecule perturbation
Measurement: gene expression by L1000 assay

Increased expression (47):
HLA-DQB1, HLA-DQA1, EGR1, TGFBI, LAMC2, TMEM158, TFPI2, CST3, SERPINF1, SLC1A1, TPBG, COL6A1, IKZF1, TMEM259, TFAP2B, HDAC6, ASPN, SDC2, RAB13, EGR3, SERPINA3, KDM4B, ANXA6, MLPH, FLNB,
TOX3, TMSB15A, TFF3, PECAM1, GULP1, TGM2, EGR2, PCOLCE, FOSL1, COL6A3, IGFBP7, MYLK, HAL, TFF1, 1060P11.3, AGR2, CDA, BHLHE40, EIF5A, SCGB2A1, EEF1A2, LUM

Decreased expression (38):
PPIB, FAS, PARP2, ARID4B, ALDH3A1, RGS2, ADRB2, CBR3, MGAT2, CDK5R1, RFC3, FZD7, N4BP2L2, GADD45B, BTG1, SORL1, CNOT4, LPIN1, DNAJB1, PDGFA, NRIP1, RARRES1, ALDH1A1, GATA6, CDK17,
AKR1B10, TGIF1, SPP1, CAB39, CASP7, MED13, PLXNC1, HSPA13, FRMD4B, NFIL3, DHRS2, BAMBI, VGLL1
